etofenamate-3989
Homo sapiens, Harmonizome dataset CMAP Signatures of Differentially Expressed Genes for Small Molecules

Set type: small molecule perturbation
Association: gene-small molecule associations by differential expression of gene following small molecule perturbation
Measurement: gene expression by microarray

Increased expression (99):
- CCL2 (C-C motif chemokine ligand 2)
- ZNF407 (zinc finger protein 407)
- TUBA4B (tubulin alpha 4b)
- COL4A6 (collagen type IV alpha 6 chain)
- C19orf73 (chromosome 19 open reading frame 73)
- CEACAM1 (CEA cell adhesion molecule 1)
- CSF2 (colony stimulating factor 2)
- ABCC2 (ATP binding cassette subfamily C member 2)
- MRAS (muscle RAS oncogene homolog)
- DNAI2 (dynein axonemal intermediate chain 2)
- OMD (osteomodulin)
- SUSD5 (sushi domain containing 5)
- GTF2A1 (general transcription factor IIA subunit 1)
- CACNB1 (calcium voltage-gated channel auxiliary subunit beta 1)
- INO80D (INO80 complex subunit D)
- RABGAP1L (RAB GTPase activating protein 1 like)
- CA5B (carbonic anhydrase 5B)
- NFKBIL1 (NFKB inhibitor like 1)
- DMC1 (DNA meiotic recombinase 1)
- XIST (X inactive specific transcript)
- CDKN1C (cyclin dependent kinase inhibitor 1C)
- VPS35L (VPS35 endosomal protein sorting factor like)
- TRAPPC9 (trafficking protein particle complex subunit 9)
- FBXO22 (F-box protein 22)
- LRP1 (LDL receptor related protein 1)
- GABBR1 (gamma-aminobutyric acid type B receptor subunit 1)
- WNK1 (WNK lysine deficient protein kinase 1)
- BEND5 (BEN domain containing 5)
- DOCK10 (dedicator of cytokinesis 10)
- APOM (apolipoprotein M)
- NTM (neurotrimin)
- IFFO1 (intermediate filament family orphan 1)
- SLC5A2 (solute carrier family 5 member 2)
- STK17A (serine/threonine kinase 17a)
- SPX (spexin hormone)
- RBBP4 (RB binding protein 4, chromatin remodeling factor)
- IHH (Indian hedgehog signaling molecule)
- DTX2P1-UPK3BP1-PMS2P11 (DTX2P1-UPK3BP1-PMS2P11 readthrough, transcribed pseudogene)
- ACADS (acyl-CoA dehydrogenase short chain)
- PTGDS (prostaglandin D2 synthase)
- PRB1 (proline rich protein BstNI subfamily 1)
- B4GALT1 (beta-1,4-galactosyltransferase 1)
- ALDH3B1 (aldehyde dehydrogenase 3 family member B1)
- COQ8B (coenzyme Q8B)
- LY6G6C (lymphocyte antigen 6 family member G6C)
- OR7E47P (olfactory receptor family 7 subfamily E member 47 pseudogene)
- DLC1 (DLC1 Rho GTPase activating protein)
- DCHS2 (dachsous cadherin-related 2)
- MDM2 (MDM2 proto-oncogene)
- CLEC3B (C-type lectin domain family 3 member B)
- SERPINA1 (serpin family A member 1)
- TCEAL2 (transcription elongation factor A like 2)
- SLAMF8 (SLAM family member 8)
- KIF1C (kinesin family member 1C)
- ABCA1 (ATP binding cassette subfamily A member 1)
- RASSF9 (Ras association domain family member 9)
- LCOR (ligand dependent nuclear receptor corepressor)
- ST8SIA5 (ST8 alpha-N-acetyl-neuraminide alpha-2,8-sialyltransferase 5)
- SGSM3 (small G protein signaling modulator 3)
- PPP4R4 (protein phosphatase 4 regulatory subunit 4)
- RTCA (RNA 3'-terminal phosphate cyclase)
- ABCG1 (ATP binding cassette subfamily G member 1)
- CASR (calcium sensing receptor)
- EPS8L1 (EPS8 signaling adaptor L1)
- POFUT2 (protein O-fucosyltransferase 2)
- AQP3 (aquaporin 3 (Gill blood group))
- TUBA3C (tubulin alpha 3c)
- CLSTN3 (calsyntenin 3)
- C5AR1 (complement C5a receptor 1)
- ZNF688 (zinc finger protein 688)
- AHSP (alpha hemoglobin stabilizing protein)
- PCDHA9 (protocadherin alpha 9)
- NR4A2 (nuclear receptor subfamily 4 group A member 2)
- G3BP1 (G3BP stress granule assembly factor 1)
- INSR (insulin receptor)
- RGS12 (regulator of G protein signaling 12)
- DMWD (DM1 locus, WD repeat containing)
- SMAD4 (SMAD family member 4)
- DTX2 (deltex E3 ubiquitin ligase 2)
- ALK (ALK receptor tyrosine kinase)
- KYNU (kynureninase)
- LINC00115 (long independently transcribed non-coding RNA 115)
- LRIG1 (leucine rich repeats and immunoglobulin like domains 1)
- ADAM3A (ADAM metallopeptidase domain 3A (pseudogene))
- MARS1 (methionyl-tRNA synthetase 1)
- MYH8 (myosin heavy chain 8)
- PDPR (pyruvate dehydrogenase phosphatase regulatory subunit)
- DMBT1 (deleted in malignant brain tumors 1)
- CCDC181 (coiled-coil domain containing 181)
- PDE11A (phosphodiesterase 11A)
- MYH13 (myosin heavy chain 13)
- PRTN3 (proteinase 3)
- ARHGAP33 (Rho GTPase activating protein 33)
- ENPP2 (ectonucleotide pyrophosphatase/phosphodiesterase 2)
- GPR135 (G protein-coupled receptor 135)
- NRN1 (neuritin 1)
- IMPG2 (interphotoreceptor matrix proteoglycan 2)
- RUNX1 (RUNX family transcription factor 1)
- CNTFR (ciliary neurotrophic factor receptor)

Decreased expression (94):
- ACAD10 (acyl-CoA dehydrogenase family member 10)
- ALKBH4 (alkB homolog 4, lysine demethylase)
- ALPK1 (alpha kinase 1)
- ANKFY1 (ankyrin repeat and FYVE domain containing 1)
- ANXA2P1 (annexin A2 pseudogene 1)
- ARHGAP22 (Rho GTPase activating protein 22)
- ARSB (arylsulfatase B)
- ASAP1-IT1 (ASAP1 intronic transcript 1)
- ASB7 (ankyrin repeat and SOCS box containing 7)
- BMP15 (bone morphogenetic protein 15)
- C3orf52 (chromosome 3 open reading frame 52)
- CAPN15 (calpain 15)
- CCN1 (cellular communication network factor 1)
- CCNJL (cyclin J like)
- CCNO (cyclin O)
- CCP110 (centriolar coiled-coil protein 110)
- CHMP6 (charged multivesicular body protein 6)
- CHRDL1 (chordin like 1)
- CIDEB (cell death inducing DFFA like effector b)
- CNTNAP1 (contactin associated protein 1)
- COQ3 (coenzyme Q3, methyltransferase)
- COQ6 (coenzyme Q6, monooxygenase)
- CPLANE1 (ciliogenesis and planar polarity effector complex subunit 1)
- DNAJC3 (DnaJ heat shock protein family (Hsp40) member C3)
- ENOX1 (ecto-NOX disulfide-thiol exchanger 1)
- EPHA4 (EPH receptor A4)
- ERCC3 (ERCC excision repair 3, TFIIH core complex helicase subunit)
- ERN2 (endoplasmic reticulum to nucleus signaling 2)
- FCHSD2 (FCH and double SH3 domains 2)
- FLT4 (fms related receptor tyrosine kinase 4)
- FSTL3 (follistatin like 3)
- GALNT14 (polypeptide N-acetylgalactosaminyltransferase 14)
- GPC3 (glypican 3)
- HOOK1 (hook microtubule tethering protein 1)
- IP6K1 (inositol hexakisphosphate kinase 1)
- IRAK4 (interleukin 1 receptor associated kinase 4)
- JMJD4 (jumonji domain containing 4)
- KCNMB4 (potassium calcium-activated channel subfamily M regulatory beta subunit 4)
- KCTD20 (potassium channel tetramerization domain containing 20)
- KRT34 (keratin 34)
- LMTK1 (lemur tail kinase 1)
- LRFN3 (leucine rich repeat and fibronectin type III domain containing 3)
- LRRC8E (leucine rich repeat containing 8 VRAC subunit E)
- LY6G5C (lymphocyte antigen 6 family member G5C)
- MAP3K2 (mitogen-activated protein kinase kinase kinase 2)
- MBTPS2 (membrane bound transcription factor peptidase, site 2)
- MCTP2 (multiple C2 and transmembrane domain containing 2)
- MGMT (O-6-methylguanine-DNA methyltransferase)
- MOB3B (MOB kinase activator 3B)
- MPP3 (MAGUK p55 scaffold protein 3)
- MRNIP (MRN complex interacting protein)
- MTERF4 (mitochondrial transcription termination factor 4)
- MX1 (MX dynamin like GTPase 1)
- MYL5 (myosin light chain 5)
- NOL12 (nucleolar protein 12)
- NTSR1 (neurotensin receptor 1)
- OSBP2 (oxysterol binding protein 2)
- PIGZ (phosphatidylinositol glycan anchor biosynthesis class Z (Gwada blood group))
- PIK3R2 (phosphoinositide-3-kinase regulatory subunit 2)
- PIN1 (peptidylprolyl cis/trans isomerase, NIMA-interacting 1)
- PLD3 (phospholipase D family member 3)
- PLEKHF1 (pleckstrin homology and FYVE domain containing 1)
- PLPPR4 (phospholipid phosphatase related 4)
- POMT2 (protein O-mannosyltransferase 2)
- PRAME (PRAME nuclear receptor transcriptional regulator)
- PRB3 (proline rich protein BstNI subfamily 3)
- PRR7 (proline rich 7, synaptic)
- QTRT1 (queuine tRNA-ribosyltransferase catalytic subunit 1)
- RCBTB2 (RCC1 and BTB domain containing protein 2)
- RHOBTB1 (Rho related BTB domain containing 1)
- RHOBTB2 (Rho related BTB domain containing 2)
- RNPEPL1 (arginyl aminopeptidase like 1)
- RPUSD2 (RNA pseudouridine synthase domain containing 2)
- S100A3 (S100 calcium binding protein A3)
- SIRT6 (sirtuin 6)
- SLC25A21 (solute carrier family 25 member 21)
- SLC35F6 (solute carrier family 35 member F6)
- SPATA2L (spermatogenesis associated 2 like)
- SRD5A3 (steroid 5 alpha-reductase 3)
- SYTL2 (synaptotagmin like 2)
- TAOK1 (TAO kinase 1)
- TIGD6 (tigger transposable element derived 6)
- TMBIM1 (transmembrane BAX inhibitor motif containing 1)
- TOR4A (torsin family 4 member A)
- TRPC4AP (transient receptor potential cation channel subfamily C member 4 associated protein)
- UNC119 (unc-119 lipid binding chaperone)
- XPNPEP3 (X-prolyl aminopeptidase 3)
- ZFP30 (ZFP30 zinc finger protein)
- ZNF215 (zinc finger protein 215)
- ZNF222 (zinc finger protein 222)
- ZNF702P (zinc finger protein 702, pseudogene)
- ZNF711 (ZFX family zinc finger ZNF711)
- ZNF747 (zinc finger protein 747)
- ZNF767P (zinc finger family member 767, pseudogene)
